Organism: Homo sapiens
Source: Enrichr library Diabetes Perturbations GEO 2022
Set type: genes differentially expressed in disease samples or models against controls
Resource: https://appyters.maayanlab.cloud/#/Gene_Expression_T2D_Signatures

Up-regulated or higher (207):
DUSP9, TBC1D3E, THBS2, SPINK5, ZNF418, PRAME, TFAP2B, PPP2R2C, LDHB, KNDC1, TIMP3, CYYR1, SLC45A2, THBD, PKLR, MAGEA9, CST3, SLC7A9, CSAG1, ANXA10, GUCY2C, LTBR, ARHGAP25, ZG16B, CNTNAP4,
NDRG1, TSPYL5, MAGEA9B, PNMA3, ZPLD1, SHISA6, TBC1D3, FER1L5, GCNT4, MMEL1, SMIM10, PABPN1L, MAGEA3, LHX2, KCNQ2, ZNF385D, NMRAL1, CRIP2, TCEAL7, ZBTB7C, CDH22, CXCL12, MAGEA2B, ADGRA1, SGSM1,
ZIK1, IGFALS, XCL2, TNNT3, CRYGC, CFAP144, MAOB, HNF4G, ATF7IP2, CDH2, PTPN20, ZNF454, KBTBD11, ECEL1, SORCS2, HOXC4, NKAPL, PTGS2, GRAP, RAB17, TNFRSF1A, LCN10, HOXC6, MYOT, ANKRD33,
NPR1, HKDC1, SLC16A12, EFNA2, CSAG2, SIRPA, COMP, PLA2G4A, CLRN3, MAFA, PNMA6A, MSLN, NKX6-3, STK32A, DMC1, CSAG3, LAMA2, CAPN13, MAGEA6, NEFM, KY, ZSCAN18, TMEM132B, FGL1, ZNF135,
ZNF239, SYTL5, PTPRE, AKR1C1, GABRA3, HOXC9, GBP7, TM4SF4, CDKL4, WFDC10A, MS4A8, VSTM2B, SHANK1, PAX8, PKP3, ANKRD2, TMEM26, MAGEA2, GABRQ, XCL1, ADH6, PLCH2, CDH17, LCN6, WNT5B,
UGT2B11, CEBPA, C1QTNF5, ZNF582, GJC2, HTR1F, SLCO5A1, TMEM72, PTGER2, TRPM3, SFRP1, ZNF354C, AGPAT2, SYDE1, ARHGDIB, ACTN2, ALOX5, MBOAT4, SOSTDC1, PM20D1, MYOCD, MGMT, SOX8, MYBPC2, PCDHA8,
KRABD1, PDE4B, SNTG1, RARRES1, TRPM2, ZMAT4, PTH2R, PLCB1, LRRC4B, NNAT, APOB, DPYSL4, CCDC141, LIPC, ZNF737, STXBP6, GLI2, ZIM2, SLC17A3, CRYGD, MYO7B, SIX6, MAPK15, MAGEA12, GRID2,
HEPHL1, SLC2A2, PPP1R1A, DES, ZFP92, ADAP1, CXCL11, ASS1, EGFL7, IL13RA2, NTM, CHRNA4, BMP5, CFC1B, TUSC1, KLHDC7B, CEACAM1, LDOC1, EPHB1, MYOM3, NFIX, ACTRT2, PEG3, CLDN18, FOXB1,
MST1R, RTP5, RYR2, CFHR3, TSHZ2, CACNG1, DLG2

Set: GSE155482 EndoC-bH1-vs-ECN90 Hs Islet
Study: GSE155482
